HTS-11203SC
Homo sapiens, Enrichr library LINCS L1000 Chem Pert Consensus Sigs

Set type: genes differentially expressed after treatment with a drug or compound
Resource: https://maayanlab.cloud/sigcom-lincs/#/Download

Up-regulated or higher (248):
GAL, CD1A, RELB, LEF1, DCLK1, ECM1, CYP1B1, RXRA, SIDT2, GREB1, TACSTD2, RRM1, MMP14, TRIP6, ITGAM, MAOA, CD83, NOTCH3, TAPBPL, RNASE1, ID1, FAM120A, IGF1, PLD3, OLFM4,
TLK2, LPAR1, P2RY14, SPINK1, RBM34, DUT, NTRK2, ASPN, CNDP2, LUM, TYMP, AHCYL2, PELI1, TM9SF3, RNF167, CXCL14, TCF4, RNASE6, STX1A, IPO13, CTSH, QDPR, LRRC17, GOLM1, CAPN2,
IRS2, FAM3C, SCD5, SLC39A6, POSTN, KLF4, FBXL12, LMNA, MS4A6A, RBPJ, PTEN, TRIM8, NPY, HMGXB4, EGLN3, SMAD1, NOTCH1, CDH1, RBM47, BCL11A, IRF8, CHD8, CCN3, KDM5D, ITPRID2,
FXYD3, UCHL1, HNMT, TMEM176B, SFTPB, TSNAX, AOC1, TCEAL9, APOBEC3G, ME2, AKAP7, SORD, KLF5, FMOD, CD177, CHMP4A, TSPAN1, NEFH, OLFM1, CDK6, COL6A3, CPM, COL3A1, SLC16A1, JAG1,
KIF13B, KRT6A, CKB, FAM168B, MSMB, SORBS2, MSLN, SFTPC, ANKRD10, HOXB13, EML2, RGS5, CARM1, TJP2, PGGHG, TCTN2, RAD23B, TMEM51, EGR2, SCO2, FGR, MAP3K5, DNAJA3, PDE4A, COL4A3,
PARM1, SPATS2L, GJA1, TAF15, CDK2AP1, COL1A2, HPGD, FGL2, HBB, SOCS2, RBM23, NCOR2, MITF, SCNN1A, SHTN1, ADCY1, RPS4Y1, TLE4, ZEB1, KCNN4, ILF2, BASP1, SFTPD, RBM26, CEACAM1,
SLC27A3, TNPO3, SUV39H1, ADIRF, CTSK, MYOF, CDK18, SFRP4, BEX3, NPM3, RNH1, TNFSF10, ALDH1A2, GEM, DDX21, ATP1B3, DACH1, ECI2, SLC6A8, RPRD2, GPX1, EPB41L3, HEY1, MLPH, MED24,
ACIN1, MICALL1, REC8, DNAJC7, SERPINA1, TTN, NEO1, MID1, ENPP2, SCGB2A1, RGCC, CELSR1, GULP1, MAF, RNF19B, AVPI1, FCER2, ESRP1, DUSP22, FIS1, CCL17, MECOM, NID1, CTSE, HMGCS2,
MET, E2F2, ADGRA2, SEMA4A, DEGS1, SLC2A1, CST3, TGFBI, RIN2, NR1H2, CLASRP, MME, IDO1, JCHAIN, BTBD3, KCNN2, P3H2, BHMT2, CDC42EP3, RAB13, SHOX2, EPHX1, GSTA1, BAZ1B, RTN2,
STEAP3, HOXB2, GRIA2, SUCLG2, OGN, OLFML2A, SFTPA2, AP2A2, RPIA, CA2, TLR4, SRRM2, MAP7, GSTP1, SGK1, EGFL6, FBLN1, NEFM, TMEM176A, SCGB1D2, EPCAM, KRT17, RAB25

Down-regulated or lower (246):
PROM1, LTBP2, MLC1, DEPTOR, FHL1, ROBO1, YPEL5, SIRT5, JAK1, CNPY3, THBS2, S100A9, RARRES1, TBCB, HSPA2, S100A12, COMP, CARHSP1, CERS6, HIKESHI, UGT2B28, THBS1, RHOBTB1, HSBP1, LBH,
ACAT2, IL6ST, SC5D, GOLGA8A, LYZ, GABRE, JMJD6, POGLUT2, S100A8, NPIPB3, GMDS, IDI1, TM4SF20, BID, CXCL5, PSMD10, ADGRG6, ATOX1, MMP3, MCOLN1, UBQLN2, ZNF586, MT1HL1, LSS, EMP2,
INSIG1, TFPI, KLRB1, CHI3L1, QPRT, COL11A1, TSPAN13, ATP5PD, NEDD4, IFITM2, SLC24A3, STC1, ITM2A, SCAF11, AK4, DNAJB4, TPM4, HMGCS1, IFRD2, ISOC1, CETN2, NFIB, LIN37, HS2ST1, IL7R,
TGFBR2, MT1X, CD96, MMP9, LPIN1, CEP57, MSMO1, DUSP2, KRT8, HOMER1, ZNF91, TMEM135, BRINP3, CLU, PXDN, SKAP2, LMCD1, ARHGEF4, OXTR, PLOD2, ACTN1, TSPYL4, MICB, WASF1, SQLE,
ABAT, UBE2B, CHEK1, PLAAT4, PRPSAP1, CEMIP, ST6GAL1, FEZ1, F2RL1, TM4SF4, OSMR, RBL2, PPP1R3C, NEU1, NPRL2, SYNM, PRR5L, CDKN1A, TFAP2C, PTPRG, PRKCA, KRT15, CDC7, NSDHL, ALDH3B2,
PDZD2, LRP8, NHERF1, ELK3, NQO1, WT1, SLC38A2, DHCR7, MAP1LC3B, ZBED2, GZMK, FNBP1L, DCXR, TEX10, EML4, IL1RAP, NPC1, CXADR, HS3ST1, RBP1, SYNE1, STK10, BAG2, UBR2, AMIGO2,
PTPRCAP, CLC, ERG28, ENPP1, CXCL8, TCEAL2, BCAT1, SCRG1, SLC1A1, OAT, TNFAIP3, CCN1, NGRN, MEOX1, HIP1, EPN2, OSER1, CCNG2, RAB29, MGAM, GPX7, RIPOR2, IFT20, IL18, TRPS1,
PLAC8, CSRP1, MCAM, NARF, REG1B, AAMDC, DOCK4, SORL1, BICD1, ACVR1, CARMIL1, SRC, MYO1B, APOA1, FGFR4, FADS1, SGCE, TPM2, CRISP3, IGLL1, CAP2, LCN2, PLIN3, CD72, SEL1L3,
P2RX5, CASP4, FDFT1, NYNRIN, MRE11, TF, APOH, BCL2A1, DKK3, DHRS2, CD3D, LYPD1, RHOB, UGT2B4, NMU, SORBS1, ZNF329, PPFIBP1, LDOC1, POLR2I, COL8A1, ANXA1, SERPINB1, PITPNC1, KYNU,
CHL1, GALNT6, GATA6, COX6B1, IFT81, MORC4, ALDH1A3, SELL, GALNT10, MGST3, MT2A, CD59, MED21, NR1D2, DMTF1, JPT1, SLC12A2, CTSZ, FBXO11, CXCL12, MFSD1
